# BRD-K84935903

Organism: Homo sapiens
Source: Harmonizome dataset LINCS L1000 CMAP Chemical Perturbation Consensus Signatures
Set type: small molecule perturbation
Association: gene-small molecule associations by differential expression of gene following small molecule perturbation
Measurement: gene expression by L1000 assay

Increased expression (316):
MGAT5, GPR135, DSCAM, CRYGD, C19orf53, FOXL1, SLC18A3, LMTK2, EPAS1, ABCB11, MTSS2, CLPB, BAALC, DHX32, TAL1, ZBTB7C, CPAP, CHPF, MYCN, TEK, GIPC1, LILRA2, TFDP3, PIP5K1B, MEF2A,
GIPR, ZNF710, PRKAA2, AQP4, HOXC8, CRYBB3, CCT7, ELL2, PRAMEF10, ETV2, TNFRSF17, HCN2, SIGLEC15, PAFAH1B2, PARP2, KCNQ4, SCRG1, NCOA2, HOXA3, ZPR1, TULP1, ZNF576, NOP10, OTOR, GNPAT,
TESPA1, UBAC1, ROBO4, CRLF1, WSCD1, C11orf16, SETD3, GFI1B, ESM1, MYH15, CTNND1, ALDH1B1, SIX5, TMEM147, GABRR2, PPP1R2C, CA5A, ORM1, SLC12A6, PDK1, JMJD4, KEL, PGC, ICAM4, SERTAD2,
SCNN1B, SLC28A3, NIN, UGGT1, RETN, KANSL1L, WNT6, CRYAA, ARHGAP22, KIF17, GJD2, NFKBIL1, AKT2, PPP1R37, ALDH3A2, TZMP1, RPL7A, CCL16, LMO2, POU6F2, NOX5, BCL2L10, EI24, ANGPT1, EXTL1,
FMO3, MAST1, CCDC15, GAST, ERCC2, GCGR, MARK4, FAM90A1, PCYT2, RSU1, LAT2, MAST4, ACSS3, CHI3L1, BMP8B, PITPNC1, TONSL, PLA2G10, ABHD8, ATP2C1, TEF, HS6ST1, RUNX2, TNFRSF10D, POU3F4,
IGSF1, ANGPT4, IBA57, GRAP, SSTR5, HYAL1, KCMF1, SNPH, PAH, ADCY8, CLCN1, STEAP1B, NINJ2, CCNK, APOC2, DUOX1, CABP2, LSM12, SOX2, RFX1, DYNLT3, RGS19, SLC6A14, PCDHGC3, MYL1,
HES2, RITA1, SLC17A9, TIMM22, NPEPL1, CDKN2B, ART4, RCVRN, TBX10, OIP5, HBD, CDH3, RHAG, HTATSF1, BHMT, TBX4, PREPL, SLC4A4, FSHB, PPARA, APOM, SSR3, GID4, DUSP22, RSPH14,
HCRTR1, MPHOSPH10, SPINK2, GPR50, SLC37A4, NT5M, ST6GAL1, POP4, HAS2, PLXNA2, CCT4, UNC93A, PDE7B, TEKT2, DNAH3, DGKI, ITGA2B, COX6B1, ALPL, SPEG, SLC66A1, CYP2A13, SYPL1, CRYBA1, NOVA2,
MZB1, AGT, FHL3, KCTD20, ITGA1, S1PR2, SORT1, NR1I3, CC2D2B, TCF15, IRF2BP1, KCNG1, TMEM209, CCNB1IP1, SYT5, GLRA2, LIN7A, TIMP3, GDF2, KCNA2, MAP2K5, TBCE, PDE8B, SLC22A11, ASMT,
SOX21, HPD, SHBG, CD33, KRTAP1-1, DKK4, BCL11A, NPAS1, CCDC70, CD82, PADI4, KLF1, COX6A1, TSPAN2, LMO1, ASTN1, ADRA1D, ARHGAP35, BLM, ABCB9, PCDHGA3, WDR1, SLC4A1, TM7SF3, CRYGC,
HLA-A, KCNJ1, GFAP, SERPINA7, ACP6, ASPSCR1, UCP3, AKAP4, COG2, MS4A3, TP53BP2, COL4A2, SLC14A1, COL4A1, PCDHA5, PGM5, EMC6, SPP2, SPEF1, SAA3P, MRM1, GJA8, PLPBP, WNT8B, EPX,
AVP, FXN, NKX2-8, TUBBP5, BCKDHA, RAB40C, S100P, RIN1, NYX, SLC26A1, GEMIN7, PRDM8, SLC38A12, COLGALT2, FZD8, GPR32, FXYD6, MAPRE3, NDC1, RAB11B, CA2, TBC1D22B, CNPY3, KANK1, NDUFA3,
PPP3R1, VPS11, ADAMTSL2, LTBP1, NTN3, CDKN2A, CLDN18, FAU, CNGB3, C8orf44, SRPRB, OPRL1, RPRM, MRPS18A, DNAH9, LYL1

Decreased expression (220):
TMEM50A, ZBTB24, CD209, BLMH, MAGEA12, FBLN2, FMO1, COL15A1, CFD, PDGFRL, RUNX1T1, GABRE, ADAMTS5, BICC1, SEMA3C, ITIH5, LAMB1, CNTN5, STX4, APOD, PLAGL1, ARHGAP45, CCL2, FKBP9, CCL13,
EBNA1BP2, ADAM12, CCL8, GUCY2C, RAI2, TBX3, SLC6A2, FBLN1, NCALD, SFMBT1, ADAMTSL4, FBXL7, IGFBP5, GHR, COL1A1, KIF5C, TPK1, MAB21L1, TNXB, HNRNPDL, ANGPTL2, ISLR, KIAA0040, MXRA5, SLC35E2B,
MMP2, RNF41, ENGASE, COLEC12, PITPNA, CDH17, ZDHHC17, PDZRN3, FILIP1L, SSPN, DAB2, PSMB10, TUBA1A, TTC19, ADAMTS9, CBFA2T2, MFAP4, MAGEA3, PCBD1, CNOT6, NBL1, TWIST1, ASPHD1, ACKR4, ZFYVE16,
INSM1, ACD, SMPD3, FYCO1, ARRB2, PFKFB3, CRYBG3, TRMT5, PTPN13, R3HDM2, PREP, MMP19, CD247, SRSF4, CDKN1B, LONP2, OLFML1, PGRMC1, C1R, MEP1B, MAGEA1, FNBP4, LAMA2, ZNF3, NUDC,
RPGRIP1L, NFYC, SPON2, RPL10, CYP26B1, NSUN5P1, L1CAM, GON4L, IRF1, BAIAP2L2, ZNF217, ANK3, FOXL2, DEPDC1B, IL1R1, GRM6, FAAH, ADAMTS3, POGLUT2, FMR1, SNTB2, LUC7L2, MAGEA10, EDC4, RALGAPB,
PTPRR, MFAP5, FAT4, NAAA, LYVE1, SNX24, CLEC2D, ROR2, BRD1, MCL1, ACKR3, BAZ2B, MAP3K12, SLC22A5, MYO1A, TULP4, LINC00667, EGLN3, SYNRG, CTC1, MNT, EPB41L2, PSMG1, KHDRBS1, ARF5,
SEC24C, CFH, EPS15, IL32, NASP, TRIM38, CA1, HIVEP1, ZNF23, WNT5A, TRAF5, BCL3, QRICH1, REV3L, CFAP69, TNFRSF1B, GCC2, TERF1, ARID5B, MECP2, BCOR, PCLO, BNC2, AP2A2, PCSK5,
PTPRC, C1S, POLR1HASP, PLP2, ADCY1, GUSB, ZNF266, ELMO2, PDHX, FARP2, CD3E, OSR2, GLT8D2, SGCD, PTBP2, SGPL1, PTGIS, ELAPOR1, ITK, AKT1, SEC24B, GPR171, INHBB, GAA, LPGAT1,
AIPL1, MPC2, OR7A17, EOLA1, HCK, POLR2B, VASH2, NID2, CLK2, IL15RA, NOVA1, MICAL1, NDUFB2-AS1, ZNF337, ZNF587, GALNS, KIR2DL4, F13A1, WSB2, NIT1
